Organism: Rattus norvegicus
Source: Enrichr library TG GATES 2020
Set type: genes differentially expressed in rat or human cells and tissues after a compound
Resource: https://toxico.nibiohn.go.jp/english/

Genes (181):
Abtb3 Acot2 Acot4 Adamts7 Adipor2 Ahsp Alas2 Alox15 Angptl4 Apol7a Aqp1 Aqp8 Por Arhgap26 Arhgef3 Arrdc3 Asap2 Atp11a Bhlhe41 Bnip3 Bpgm Capn5 Ccnd2 Ccne1 Cdc25b
Cdh17 Cdkl4 Cdr2 Cgn Chac1 Cisd2 Cited2 Colq Cmya5 Cndp1 Cpt2 Crat Crem Crppa Crybg2 Csgalnact1 Cyfip2 Cyp4a1 Cyp4a3 Cyp4f17 Dact2 Dbp Dcaf6 Dhcr7 Dipk2a
Dnaja3 Dtx4 Dusp6 Ech1 Eci1 Ehhadh Elapor1 Extl1 Fam167b Fdft1 Fgf21 Foxa3 Gadd45a Gas5 Gcnt1 Gde1 Gimap4 Gldc Gna14 Gpm6a Gtpbp4 Gucy1b2 Hamp Hao2 Heatr4
Hes6 Hmgcs1 Hsd17b7 Hsd3b7 Hsdl2 Htatip2 Hycc2 Ier3 Ifit1 Igtp Inhba Ip6k2 Islr Itga6 Klf10 Klhl21 Lcp1 Lims2 LOC102546784 LOC102550246 Lrat Ly75 Lyst Mafg Map2k6
Mcrip2 Mdm2 Mef2d Msmo1 E2f2 Mt2 Myo5c Nat8f4 Nav2 Nceh1 Nfe2 Nr1d1 Nupr1 Oaf Olr59 Pank1 Pdgfrb Pdxp Pex11a Pgpep1 Phldb2 Pkdcc Pkp2 Pla2g12a Pla2g4a
Pld1 Pmepa1 Pnpla8 Pou6f1 Ppcs Ppp1r14a Prune2 Pxmp4 Rab30 Rin2 Rprm Rsad2 Rtp4 S1pr1 Scarb1 Serpina3m Serpinb9 Sez6 Sgms1 Shank2 Sigmar1 Slc13a4 Slc22a5 Slc25a33 Slc29a1
Slc29a3 Slc2a5 Slc45a3 Slc4a1 Slco1a4 Sorl1 Sphk2 Spon2 Srxn1 Stac3 Stbd1 Stk24 Tbc1d9 Tbl1x Tent2 Timm8a1 Tmcc3 Tmem64 Tmem86a Tom1l2 Tp53i13 Trim36 Trim5 Trmt61a Tsc22d1
Tubb2a Txnrd1 Yaf2 Zeb2 Zfp518a Zfp958l1

Gene list: 6hr bendazac
